CPC002 HCC515 24H-ag 18-10.0
Homo sapiens, Enrichr library LINCS L1000 Chem Pert

Set type: genes differentially expressed after treatment with a drug or compound
Resource: https://clue.io/

Up-regulated or higher (34):
- ADGRB3 (adhesion G protein-coupled receptor B3)
- AK2 (adenylate kinase 2)
- AREG (amphiregulin)
- ASAP3 (ArfGAP with SH3 domain, ankyrin repeat and PH domain 3)
- ATP6V0A2 (ATPase H+ transporting V0 subunit a2)
- ATRX (ATRX chromatin remodeler)
- ATXN7L1 (ataxin 7 like 1)
- AURKA (aurora kinase A)
- AVP (arginine vasopressin)
- BABAM2 (BRISC and BRCA1 A complex member 2)
- BCL7A (BAF chromatin remodeling complex subunit BCL7A)
- BEX4 (brain expressed X-linked 4)
- BRF2 (BRF2 general transcription factor IIIB subunit)
- CBLB (Cbl proto-oncogene B)
- CLN5 (CLN5 lysosomal BMP synthase)
- DEXI (Dexi homolog)
- DNASE1L1 (deoxyribonuclease 1 like 1)
- ESRP2 (epithelial splicing regulatory protein 2)
- FAM149B1 (family with sequence similarity 149 member B1)
- G6PC2 (glucose-6-phosphatase catalytic subunit 2)
- GAS2 (growth arrest specific 2)
- GNA15 (G protein subunit alpha 15)
- HAX1 (HCLS1 associated protein X-1)
- HEMK1 (HemK methyltransferase 1, mitochondrial release factors N(5)-glutamine)
- HFE (homeostatic iron regulator)
- NFIL3 (nuclear factor, interleukin 3 regulated)
- NOSIP (nitric oxide synthase interacting protein)
- PLEKHH3 (pleckstrin homology, MyTH4 and FERM domain containing H3)
- PPP2R5A (protein phosphatase 2 regulatory subunit B'alpha)
- ZNF862 (zinc finger protein 862)
- ZSCAN12 (zinc finger and SCAN domain containing 12)
- ZSCAN16 (zinc finger and SCAN domain containing 16)
- ZYX (zyxin)
- ZZEF1 (zinc finger ZZ-type and EF-hand domain containing 1)

Down-regulated or lower (75):
ADAMTS8, ANK1, AOX1, APOF, AQP1, ARFGAP1, ARSJ, ATG9A, BRD3OS, BTF3P11, C2CD5, C6orf62, CALU, CNOT3, COPS7B, COPS8, CPSF4, CRYGA, CRYGB, CRYGC, DEFB1, DOCK9, DPT, EPHX2, EPS8,
FSD1, GABPB1, GCLC, GGCX, GMFB, HUNK, HUS1, IKZF1, IMPDH1, INO80B, INTS9, IPO7, JAG2, KCNK5, KCNQ2, KIR3DL1, KLHL20, KRT19P2, KRT31, KRT8P12, KTN1, LAMA2, LAMB4, LOC100508797, MBNL1,
NCR1, NOX4, NPBWR2, NPRL3, NPTN, NRG1, NRP2, NRXN2, PGAM1, POLR2I, PPFIBP1, PPP1CA, PRDM16, PRKX, PTPRC, QKI, RELB, RTN3, SLC25A13, SOS2, TRAM2, WNT7A, YME1L1, ZKSCAN4, ZWILCH
